Organism: Rattus norvegicus
Source: Enrichr library DrugMatrix
Set type: genes differentially expressed in rat or human cells and tissues after a compound
Resource: https://ntp.niehs.nih.gov/drugmatrix/

Up-regulated or higher (305):
Acaa1b, Acaa2, Acad8, Acadvl, Acta2, Acy1, Adh1c, Auh, Ahcy, Ak3, Akap4, Akr1a1, Akr1c14, Akr1d1, Akr7a3, Aldh6a1, Ang, Ankrd46, Aox1, Apoa1, Apoe, Apoo, Arg1, As3mt, Atp5f1a,
Atp5f1c, Atp5f1d, Atp5mc1, Atp5mc3, Azgp1, Bag1, Banf1, Bola1, Bri3, C10h5orf15, C1qbp, C3, Ca5a, Cavin3, Ccdc47, Cdo1, Cdv3l1, Cfl1, Chchd3, Chpt1, Cideb, Cldn3, Clta, Clu, Cmbl,
Cmpk1, Copz2, Cox5a, Cox7a2l, Cp, Cpn1, Cpt1a, Creg1, Creld2, Cstb, Cuta, Cxcl1, Cxxc5, Cyb5a, Cycs, Cyp1a2, Cyp2c11, Dcxr, Ddc, Decr1, Depp1, Dgat2, Dio1, Dnajc3, Dnlz,
Dohh, Dstn, Dynll2, Ebp, Ebpl, Eef2, Eif4g2, Eif5, Enpp2, Ephx1, Erp29, Esd, Etf1, Etfb, Exosc4, Fabp7, Fads1, Fads2, Fam162a, Fkbp11, Fmo1, Fn3k, Fth1, Gadd45a, Gamt,
Gc, Gch1, Gclm, Gdf15, Gdi2, Gemin6, Ghr, Glod5, Glyatl2, Glyr1, Gne, Gstm1, Gsta3, Gstt3, Guk1, Gys2, Hadh, Hadhb, Hfe, Hhex, Hmgb1, Hmgcr, Hnrnpf, Hp, Hsd17b2, Hspa5,
Hspa8, Hspb3, Icam1, Il6r, Immt, Isoc2b, Isyna1, Itih3, Itih4, Ivns1abp, Kdelr1, Lamp1, Lamtor2, Lcat, Ldha, Ldhal1, Lipc, LOC679725, Lurap1l, Manf, Marchf6, Mbd3, Mcee, Mgst1, Micos10,
Mmp2, Mpnd, Mpst, Mrpl53, Mrps35, Msrb1, Mtss1, Mxd4, Myadm, Ndufa10l1, Ndufa3, Ndufa5, Ndufb7, Ndufs7, Ndufv2, Net1, Nfatc4, Ninj1, Nipsnap3a, Nit2, Nme2, Nop53, Npm1, Nqo1, Nr1h3,
Nudt4, Nupr1, Orm1, Osbpl9, P4hb, Pbld1, Pccb, Pck1, Pdia3, Pdia4, Pef1, Peli1, Pfkfb1, Pgk1, Phb2, Pigu, Pkig, Plau, Plbd2, Plg, Plpp2, Pnpla2, Pold4, Polg2, Pon1,
Popdc2, Ppif, Ppm1a, Prdx1, Proc, Prph, Psma1, Psmb10, Psmb4, Psmd2, Psmd3, Psmd6, Psme2, Ptgr1, Pts, Rab3ip, Rab5if, Rack1, Rarres2, Rdh11, Rdh7, Reep6, Retreg1, Rexo2, RGD1565157,
RGD1565889, Rida, Rmnd5a, Rnf5, Rpl10, Rpl10a, Rpl18, Rpl23, Rpl29, Rpl35a, Rpl39, Rps17, Rps3a, S100b, Samm50, Sccpdh, Sdf2l1, Sdf4, Sdhb, Selenbp1, Selenop, Serpina11, Serpina3c, Serpina3n, Serping1,
Slc10a1, Slc19a2, Slc25a3, Slc25a33, Slc2a2, Slc37a4, Slc38a4, Slc66a2, Smco4, Smim14, Snap91, Snrnp25, Snw1, Sod1, Ssr2, Ssr3, Stard10, Stbd1, Sult2a1, Taldo1, Tardbp, Timm13, Tmcc2, Tmed10, Tmed2,
Tmed9, Tmem150a, Tmem205, Tmem41a, Tmt1a, Tmub1, Tnfsf12, Tor1a, Tp53i13, Tram1, Trappc1, Tst, Ubl4a, Ubqln4, Ugdh, UGT1A6, Ugt2b15, Upb1, Uqcrc2, Uqcrh, Usp2, Vegfa, Vmp1, Vps29, Wbp1l,
Wfdc2, Xylb, Ywhah, Zc3h15-ps3

Down-regulated or lower (295):
Aadac, Abat, Abcb11, Abcc6, Acadl, Acox2, Acp2, Acsl1, Acsl4, Acsm2, Adamts1, Adhfe1, Adipor2, Adtrp, Aif1, Alad, Alb, Aldh3a2, Amacr, Ammecr1l, Apoa2, Apoc1, Araf, Arf5, Arl1,
Arl2bp, Asgr1, Asgr2, Tat, Atp5mc2, Atp5po, Atp6ap2, Avpr1a, Baat, Babam2, Bcap31, Bcas2, Bckdhb, Bmp1, Bsg, Btf3, C18h18orf32, C4bpa, C4bpb, C9, Ca3, Calm2, Calm3, Ccl6, Ccz1,
Cd302, Cd63, Cdc42, Cdc50a, Cdh1, Cdh17, Cebpa, Ces1c, CES5, Cfi, Chmp5, Churc1, Cib1, Cib2, Cisd1, Clic2, Clp1, Clpx, Clybl, Coa5, Col18a1, Comt, Cox14, Cox7b, Cpb2,
Cr1l, Crb3, Crem, Ctsc, Ctsf, Ctsh, Cul3, Cxcl12, Cyp1a1, Cyp2a2, Cyp2c22, Cyp2c6, Cyp2e1, Cyp2f4, Cyp3a18, Cyp3a23-3a1, Cyp4f6, Cyp7a1, Dcn, Ddx6, Degs1, Desi2, Dlc1, Dnajc15, Dnpep,
Dpyd, Dpys, Dynll1, Ece1, Echs1, Eci3, Egfr, Eif2s1, Enpep, F10, Fabp1, Fah, Fahd2a, Fam98a, Fasn, Fbp1, Fbxo9, Fcgrt, Fcna, Fetub, Fh, Ftcd, G0s2, G3bp2, G6pc1,
Gbe1, Gck, Gckr, Gda, Gjb1, Gls2, Gnb1, Gnmt, Grn, Gsta2, Gucy1b2, Hao2, Havcr1, Herpud1, Hmgcs1, Hnrnpm, Hoga1, Hrg, Hsd17b6, HSD3B, Hsd3b7, Hspe1, Iah1, Il1rap, Il33,
Insig2, Isca2, Ivd, Jtb, Kat2b, Kcna2, Kctd6, Kdelr2, Khk, Kynu, Laptm4b, Lmbrd1, LOC120101643, LOC498277, Lrp1, Lsr, Lypla2, Macrod1, Mal2, Map2k5, Mat1a, Mbl1, Mfn2, Mgmt, Mpc1,
Mrpl28, Mrps33, Mrps7, Mst1, Mtarc2, Mterf4, Mvd, Mvk, Ncl-ps1, Ndufb11, Ndufb8, Nedd8, Nfe2l2, Nipsnap1, Nme3, Nnt, Nr1h4, Nrep, Nsa2, Oas1k, Osgin1, Papss2, Pcca, Pdcd6ip, Pdia5,
Pecr, Pemt, Pigr, Pitpnb, Plpp3, Pmpca, Pmvk, Ppa1, Ppp1r3c, Ppp2r1b, Prdx4, Prelid1, Psma5, Psma6, Psmb3, Psmc2, Psmd4, Pttg1ip, Rab38, Rbbp6, Rbbp7, Rbm10, Rbp1, Retsat, RGD1309362,
Rnase4, Rnls, Rpl12, Rps15, Rps20, Rps6, Rps8, Rpsa, Rraga, Sar1b, Scarb1, Sdc2, Sds, Sec11a, Selenof, Selenow, Serpina10, Serpina3m, Serpind1, Sert1, Shfl, Shmt2, Slc22a1, Slc22a18, Slc25a10,
Slc27a2, Slc40a1, Slco1a1, Slpi, Smad5, Snrpel1, Socs2, Sparc, Sparcl1, Spp2, Srd5a1, St3gal6, Stac3, Sub1, Sult1a1, SULT1C1, Sult1e1, Tbca, Tcp1, Tgm2, Thada, Timm8a1, Tm4sf4, Tmem256, Tmem50a,
Tmem97, Trap1, Tsku, Tuba1b, Tubb4b, Txn1, Txnip, Tyrobp, Ube2b, Ube2l6, Ubl3, Unc50, Urah, Usp18, Uxt, Vtn, Ybx3, Yrdc, Zfand6, Zfp36l1

Gene set: Catechol-40 mg/kg in Saline-Rat-Liver-0.25d
